Organism: Homo sapiens
Source: Enrichr library RummaGEO DrugPerturbations 2025
Set type: genes differentially expressed after treatment with a drug or compound
Resource: https://rummageo.com/

Up-regulated or higher (1463):
PROC, ISM2, SLN, STC1, TEX2, ACKR3, NDFIP2, CD82, PLAAT3, PLA2G4A, IL18, TAOK3, MBOAT2, HDAC11, CXCL8, PLEKHH2, GLUL, ROGDI, TMEM170B, ANKRD13A, TUBA4A, ADAMTS1, FAM219A, SHISA2, A4GALT,
NPHP1, RAB3IP, DDX49, PFKFB3, LDAF1, GPR137B, TMEM185A, TNFRSF9, CCNP, NKD1, AGTPBP1, BICDL1, CAMK2N2, UNC5B, ARHGEF4, JPT1, SMAP2, PIK3R3, PARM1, VDR, KATNB1, CSRNP2, PCSK5, PLEKHB1, NEO1,
SEPTIN3, IRGM, CADM4, TINCR, BTN2A2, LRRN1, MPV17L2, MLXIPL, HOXB13, PARD6G, RAB11FIP4, MOK, NCCRP1, RIMKLA, FAM241B, MITF, KCNK5, CALR, TRIM2, OSBPL6, TBX3, GDPD5, SYT1, PPP2R5B, PPP1R13B,
MCAM, LGMN, KIAA1191, ABAT, INKA2, SLC16A1, GTF2B, TTYH2, RAB29, CEP131, WSCD1, AZIN2, MED26, SRSF12, GALNT12, MAN1C1, ACAP3, HSP90AA1, CA12, GNG7, F3, LPIN1, GALT, PDLIM3, DIPK1A,
OSBPL3, LRRC15, GK, RAPGEF4, FBXO33, MPP7, ASPHD2, CGN, EXT1, BBS9, PLSCR4, EDA, KLHL7, SLC38A4, MAD2L2, BICC1, ZCCHC24, TFCP2L1, TMCC2, ARID3C, H2BC21, ADAMTS8, COL8A2, PKP2, NR4A1,
TPH2, ZNF761, RNFT2, PDGFD, FST, HSPA1A, STYK1, DAGLB, AGPAT4, RIOK3, KREMEN1, FAM110C, TBC1D19, ABCG1, TFPI2, GCNT1, SMPDL3B, PITHD1, CHORDC1, GOLT1A, MICU1, RAB40B, DNAJB2, ERN1, HDAC5,
APBB1, PPY, FGFR4, ASRGL1, ARL6, ST8SIA2, PBXIP1, IFRD1, EPHA3, DOK5, OASL, REEP2, INPP5J, LGI2, MMP1, GLIPR2, TMCC3, TEX9, HBEGF, DGKG, ULBP2, HCK, DOK4, LRRC1, NEDD9,
CORO2A, PLK3, MAX, RNF114, TNFRSF10D, GUCY1B1, ASIC1, SLC25A42, NDRG1, TENT5B, RASL12, SQSTM1, CBX4, SEMA6C, CLASP1, CEP104, CLCN4, YWHAG, TANGO2, BACH2, AMOT, DMBX1, RAB38, THEMIS2, DZANK1,
C9orf85, RASGEF1B, PDZD7, H2BC5, MPP2, RASSF2, BEX4, PPP1R3C, MED29, IGF2, ELOVL7, C2CD4B, PHETA1, BCL6, TPPP, PTCHD3, GPR160, CSRP2, GMPR, PLEKHM3, SYN2, PCNX2, HPSE, MARK4, CYRIA,
TRIM26, LYPD6, VAT1L, CLBA1, RSU1, BEX2, PPIL6, SLC40A1, EBF3, PTPRU, TMEM229B, DOK1, FRRS1, SNTA1, SNX29, AKT3, PDK4, ITM2A, PPP2R2B, BMP6, ZNF391, HSP90B1, STARD5, PHOSPHO1, CCND2,
CCND3, GSKIP, TUBB4A, HLA-F, TAC4, MC5R, LYPD3, IGSF8, TPD52L1, MOCS1, NCAM2, GLS2, CHEK2, RALGPS2, GOSR2, HEYL, TMEM25, COTL1, NAP1L2, WDR17, STK33, AAMDC, VGLL2, SEL1L3, PSTPIP2,
GMNC, TFDP2, GABRB2, DMD, RAB3B, TDRKH, ARFGEF3, MLLT3, KAZN, FAHD2B, NPRL3, CCDC6, SBK1, P2RY2, ORMDL3, GCDH, CREB3L2, LLGL2, GRM4, STK17A, ZFAND2A, MPZL1, ID2, ZNF385A, C1orf115,
RRAGC, IL3RA, TMEM98, PKIB, FYN, CDK5R2, FGFR2, KCNG1, SLC7A8, COX6B2, GALM, CALD1, PLCG2, ERP44, LSR, NRXN2, RHBG, PALM3, CRYL1, NHERF1, ARG2, PITRM1, FBH1, RAPGEF5, SPTY2D1,
SLCO4C1, DNAJA4, DNAAF3, ZC4H2, S1PR3, THY1, TSC22D2, BDNF, HOATZ, LZTS1, RND3, AQP11, ZNF277, SGK1, TNFRSF19, TNIK, SPMIP4, CYB5D1, EMX1, GDF11, FAM8A1, DLL4, AIF1L, ZDHHC9, HS6ST1,
GPD1L, NXF1, MXI1, COX19, CREB3L4, ACSL1, CHCHD7, CDK20, EFNB3, DENND1C, IGFBP5, PGBD5, ANXA6, GCGR, FAM117A, SPNS2, PJA1, SLC6A15, CHRM4, DNAJB4, PPP3CA, SAT2, SNCB, CDKN1C, DLGAP3,
NME5, CDH23, ANKZF1, EPB41L1, SYT7, NRBF2, CDKN2D, EFEMP1, DNAL4, CPM, SLC17A7, ZBTB8B, SLC27A1, TM2D2, TAGLN3, TASP1, ATG101, NELL2, RNF150, RORA, MAP2K1, HSPA12A, KALRN, DNAI4, IPO13,
STK38L, PODXL2, CHST2, PLTP, LAMP3, MOSPD1, NFASC, DCTN3, MERTK, SYN1, MAP1LC3B, TSPYL2, MAPKAPK2, EPHX1, SLC8A2, GPS2, HMOX1, POU3F3, HID1, BMP7, CCDC184, NPY1R, MYCL, TIAM1, MAPK8IP1,
RGS2, NCAN, PRKAR2B, FBXO16, ARFIP2, INA, SND1, CYP26B1, FOXJ1, KLF5, RMC1, LRRC75A, BAIAP3, SNPH, KIFAP3, SLC43A1, RETREG1, DACT3, DMAP1, QPCT, SOCS3, SEC11C, DACT1, VSIG2, RIMS3,
JARID2, GRHL1, AHR, KHK, ABTB2, DPYSL5, LRATD2, DIRAS1, SMIM10L2B, SLC41A2, SERPINE2, TRIM15, EPB41L3, ETNK2, PRR5L, ERBB3, SERPINI1, LRCH2, ARMCX3, SLC16A10, MARCHF9, CXCL16, LCA5, NPHS1, GPC4,
ACSS2, LIMCH1, TNNI3, SLC25A21, C3orf70, CHAC1, HOOK1, ITGA1, ASNS, NEURL1B, CNNM4, SPSB3, TM7SF2, CPLX3, UBB, KCNN1, FN1, ANKRD24, PMEL, CEMIP, NTRK1, BTN1A1, ABHD18, KRTAP2-3, SLC60A1,
HEBP1, CYP1A1, TTC7A, LZTS3, PPP1R14C, WNT2B, STX6, ANKRD6, ITM2C, CKMT1A, CXCR4, ATP1A3, FAM53C, TRIM36, KLHL24, UBE2L6, AGFG2, RSPO1, ARMH4, CCDC181, CTSV, ENTPD8, SH3BP5, PARP16, TMEM198,
STAC2, SCN4B, MMP24, IFT20, GNG4, ERVMER34-1, LHX6, KCNJ8, FRG1, GRB14, PIGH, EGFL7, FOXA3, TSPEAR, MORN2, GPRC5B, TUBB2B, SGPP2, CRISPLD2, B3GNT2, KCNH3, PDE2A, PID1, SARAF, HSPA5,
RASGRP2, ANKRD42, FREM2, TMEM8B, MMP10, LPCAT3, MFSD12, TMC5, FAM222A, MCC, TIPARP, ACAA1, ANKRD33, PAX3, SIRAL1, ZNF394, NUP62CL, NDRG4, RHOU, CAMLG, LPAR3, GPX3, SOX8, JUN, PTPN1,
SPX, DUSP10, IFT22, DSE, GOLGA7B, RABEP1, FAF1, TMEM151B, ETV5, AIG1, ZNF324, CCN2, RSPO3, CAMTA1, ELL3, PRADC1, DHRS2, CYB5A, TXNL4B, HECTD3, ULBP1, OSER1, GRPEL1, DUSP12, RNF168,
SPAG9, CCNB1IP1, MARCHF3, CADM3, UAP1, RBM11, TMEM151A, SHROOM2, RCAN1, CYTH3, CD274, ACSL3, PORCN, SV2B, GZF1, MOXD1, TESC, HOOK2, ZFP92, HLA-E, ABHD6, MAP1LC3A, IFT52, PELI2, SH3BGRL2,
OSGIN1, GYS1, POLR1E, BMP8A, DDX19B, TMOD2, RELL2, ARRDC4, RCOR2, ADAP2, GLB1L2, NAT8, PPM1D, ATCAY, TIMP2, MYO1D, FAM24B, TJP3, CDYL2, MFSD2A, PDE4DIP, ZNF821, ANO5, HECA, PAQR8,
FAM131B, PELI1, TNFSF9, EIF2B3, OPTN, SPICE1, GALNT17, AREG, RETSAT, PRXL2B, C7orf57, GCLC, AHSG, SHF, TBPL1, CREM, ZFPM1, CYFIP2, ATOSB, SRXN1, NMNAT2, PLBD2, KDM1B, PIERCE1, MAPT,
SERPINB9, LONP1, SEC14L5, ADAM23, TLL2, WASF3, BRMS1L, SNAP29, NAPB, LOC102724023, PGM2L1, CFAP46, GATM, SESN3, RAB9B, CLU, RMND1, TMEM120B, TIMP3, ACSL6, ZNF420, DUSP6, NRIP3, ILRUN, SCAMP5,
CYP39A1, CAMSAP3, SLC8B1, SOX14, GPR155, KDR, HSPA8, PCYOX1L, MAOA, PRSS3, EPHA10, EPHA4, IGFBP3, SLC5A5, PROSER2, ENPP4, EPHB1, TSPAN9, APLP2, LARP6, YKT6, PCDH8, GOLGA6L9, ST3GAL1, IGSF9,
EIF4A3, ST8SIA4, CD302, ZSWIM6, TIPE3, ALAD, ATF6, SCIN, CSRNP1, RNF157, RASSF4, ARC, NOCT, CHST11, TCN2, RYBP, TMEM47, WIPI1, ZNF641, GLRX, JMY, FZD4, YIPF1, ARID5A, SYBU,
CARMIL1, FUCA1, RILPL2, MAFA, ARHGAP44, NCAM1, FLT1, CYBRD1, FSD1, LGALSL, GPR153, SLC7A10, ZNF331, BMP8B, GABRD, SLC2A3, RNASET2, SEPHS2, TRIM62, OGDHL, STAT4, RIMS4, RAET1G, MAP1LC3B2, ZNF853,
SYPL2, PCDH9, PLA2G10, SLC25A44, PAIP2B, INPP4A, NXPH4, FLT4, ATP6V0D1, SESN2, DGKI, KITLG, DYNLL2, HLA-B, NKAIN4, HERC5, CREB3L1, CEBPB, GPC2, CNKSR3, EFCAB12, HSPH1, RAB6B, ELOVL4, ESYT3,
ESAM, TSC22D3, ONECUT2, CEBPA, WNT4, METAP2, WDR31, HS6ST2, NAP1L3, CPEB4, DUSP15, ABHD4, ADRB2, FYRD1, RADX, BSPRY, RGS10, CORO1A, HPCAL4, RTN2, TESK2, BMP2, ACO1, ING1, CDPF1,
FAM234B, ZNF211, ZC3H8, ADAMTS17, KIT, HERPUD1, DNAJB5, SCPEP1, FBXO25, TSPAN12, NRGN, MTURN, QSOX1, GMCL1, KIAA0319, DKK2, MAPK10, P4HA2, INPP1, SSTR2, PLCD1, CFAP263, NDUFA2, MEIS1, VSIR,
PRRG4, ILDR2, EFNB2, NGFR, OSTN, RAB3A, CNN1, CDON, TFAP2C, NPTX1, STARD10, ACAN, CCDC69, MAMLD1, MTMR14, SLC6A8, ABCB6, ELAPOR2, CYP4F22, ATF3, HAPSTR1, SH3RF2, EFNB1, SELENOK, HAP1,
SNX22, MCF2L, NANS, FHIP1A, KATNA1, NIM1K, ADGRA1, NID2, C1QL4, CDR2L, CAMKV, PUS3, PLEKHO2, PTGES, TINAGL1, DOCK11, EVI5L, MAGEH1, FCHSD1, SELENOV, SDR16C5, RAB37, ETV7, DPYSL4, POLG2,
TMEM145, SYAP1, HOXA1, SRGAP2, MXD1, RNF122, NATD1, LCMT1, DKK3, MICA, ATOSA, TUB, DNAJB1, MPST, TMEM255A, CHSY3, MSRB1, SLC25A23, ABCB1, ZCCHC17, SCN9A, USP53, HYDIN, PI4K2A, HSPB8,
ZRANB1, UNC119, ARHGAP9, GATA6, KLHDC8A, CCDC148, ASB6, GHR, MAP3K21, TTLL6, FN3KRP, NQO2, KIZ, C1orf21, CCDC28A, BMF, MINDY3, ALAS1, TMEM59L, ENPP5, OTUD7A, LRRC20, LAMP5, SNX11, RAB24,
RAB39B, SPINT1, NPC1, MSX1, STX18, XKRX, RTN3, BTG2, REPS1, SAP130, DDIT3, NXPH3, SEMA4G, TRAFD1, ZNF165, EML6, NR4A2, KCNA1, ZFAND5, DUSP4, DNAH3, HTR3A, NANOS1, GLDC, ULBP3,
SH2D3A, PPP2R3A, SORT1, REEP6, MANBA, TSPAN13, CLTCL1, TSC22D1, INSR, RORB, FAM184A, RIPOR2, USP2, PRSS12, TLE4, TNFRSF10B, WDR47, NIPAL3, ARRB2, CAPN5, RBP7, CCDC112, IFFO2, CDH15, SEPTIN6,
PDE9A, RHOV, PRKCH, MRNIP, HYCC1, RTBDN, TMEM74, LMX1B, STX5, TTC9B, TENT4B, RTL5, ADGRE2, DLX3, HBA2, PLCXD2, PGPEP1, VWA3B, SMOC1, ARL15, RGS16, DMKN, TMOD1, PCDH10, PPM1E,
UST, DAAM1, PKN1, DIABLO, TRIM9, HDAC3, ARID3B, STRIP2, ABLIM2, KLHL29, LOX, DUSP9, CCNA1, SLC8A1, HS3ST6, EPB41L5, SERAC1, VGLL3, SYTL3, KNDC1, KCNH2, KCNQ1, ATP2A3, NOVA2, ATP1B2,
SNAPC1, L3MBTL3, WIPF3, SLC15A1, MAN1A1, PITPNA, MYLIP, CAMK4, TMEM37, CEND1, AFTPH, COBL, DNAJC1, IDH3A, CASP9, UGT8, CAMK2G, GADD45A, DOK7, ACSF2, CDC42EP3, INPP5K, FAM220A, RAMP3, SPEF1,
CFAP36, SLC45A4, EPHB3, MTARC1, TMEM86A, IQGAP2, TUFT1, MT1X, UBC, SSBP3, CRLF1, ZNF473, SEMA7A, P4HA3, PTGER3, CPLX1, HES7, SPATA2L, ACADSB, TNFSF11, ZNF483, DRAXIN, SNAI1, SLC19A3, TSPAN33,
SLC45A3, CADM2, LRFN1, AKR1B1, ZMYND10, CETN2, PPARD, CTNS, RTN4RL2, NSG1, MAP4K1, EPHB6, PABPC4, CHRNB2, DPF1, USB1, H1-2, FOXN3, TGFA, ZNF275, KIRREL2, DNAJC6, ALDH6A1, GGA2, RNF113A,
ENPP2, TPST2, ATRNL1, SSTR5, NELL1, XKR7, RFX6, GM2A, RANBP10, YPEL2, SGTB, IRS2, MAP2K3, UPK1A, RHOB, C1QTNF4, KIF5C, SDK2, DAPK2, CYP2U1, ZNF622, VWA5A, NEURL1, PMM1, CPA4,
RND2, VASH2, SLC39A8, REPS2, RBP1, DUSP5, RPS6KA2, ST6GALNAC3, CCDC68, MGAT4A, PPP1R15A, GSTM4, PRKCG, PDRG1, CYB5R1, RNF24, MAP7, SASH1, KBTBD8, SYP, GAREM1, H1-0, SLFN5, PEX3, ASMTL,
TRABD2A, SYTL4, ST3GAL5, DGKK, RND1, OLFM2, GATA3, ZNF774, CD40, HES6, C11orf97, PPM1J, IGSF11, MLF1, FRMD4B, PTGER2, SIRT2, TC2N, WASF1, GABARAPL2, ELL2, SLC22A17, SLC9A1, DNER, MPC1,
CKMT1B, RAB11FIP1, BAK1, CYP2S1, SLC35E4, PINK1, USP38, PPFIBP2, LRRC8E, FADS6, CRY2, HLA-DQB2, REEP1, MAPRE2, IL1RAP, HSPA2, SLC23A1, EGLN3, TMEM200A, LUM, OLFM1, SV2A, FOXO4, LRIG1, FAM89A,
SLC2A4, FBLN5, MYZAP, RNF19B, FAM124A, ACTR6, IRF6, NALF2, SIK2, SMYD3, GCH1, TTC29, PHF24, ATP6V0B, CNTFR, PRKCZ, SMPD1, GFPT2, MKRN2, SNAI2, RXRG, ZFAND3, IDH1, PEG10, PRUNE2,
KCNS3, NEURL3, MAFF, H4C15, CREB5, DOCK3, GRB2, CBR1, SLC38A3, XYLT1, FDXR, DTX4, ART5, STXBP1, NEDD4L, DGKQ, GBP2, NT5C3A, KLHL25, MORC4, SULF2, SLC16A7, YJU2B, CFHR1, TRIB3,
DUSP2, ANKRD1, OTULINL, NEFH, PEA15, SLC25A14, ZNF30, RAP1GAP, MYORG, CHRM3, GFI1, GMDS, NFIL3, AGAP2, ARL4D, GSDME, ASAP3, GPA33, RMDN3, DTX1, GFOD1, RSPH4A, TXNDC16, ALDH2, PELI3,
PRKCA, HDHD3, RIPK2, SP6, ORC4, TLCD4, SH3GL2, PHF21B, HEY1, LHX5, PHKG2, CADM1, RFPL4A, ROPN1L, DUSP14, MAPRE3, SCG2, CLSTN3, DPM1, GALNT6, CREG1, GADD45B, BUD31, FGF19, ENTREP1,
ANO10, GPT2, TUBB2A, TMEM179, EPAS1, DHDDS, FAM161B, CACNA2D2, TOX4, LDHD, SLAIN1, VDAC2, SLC30A3, BMAL1, PLA2G15, BBLN, CHRNA4, UCHL1, CNTNAP2, KLF4, SLC1A4, PRKAB2, NR4A3, H2AC6, ACTL6B,
C20orf96, PAPSS1, NDRG2, DSCAML1, PMAIP1, TPRG1L, SLC30A2, FRG2B, CCL20, ABCG4, MAL2, IFTAP, PROX1, RASSF3, PCDH1, ICA1, ZER1, CSRP1, SLC38A1, SLC7A2, ACOT7, BTG1, BCL2, LMCD1, RNF128,
STIMATE, SLC25A4, UBE2H, EFNA3, CCKBR, MAF, NAP1L5, SNRNP48, VSTM2B, GABARAPL1, ZNF778, NKX3-1, KIAA0040, ESPN, NPTXR, CLDN10, TTLL7, CHRNA3, PTHLH, C14orf132, ANKRD46, ATP6V0A1, AMIGO1, TMC4, ERICH5,
AKAP8L, SUSD4, KLHL26, KCNK13, ELOVL3, CSGALNACT2, PAG1, FAM229B, SMIM29, MIMS2, RASD1, TNFAIP3, ZNF503, CFAP91, KIF20B, HTR7, PBX1, PLPP6, RSPH1, ARHGAP20, C3orf80, ALDOC, PREB, TMEM41B, GMNN,
CFH, MSX2, GLT1D1, SFRP5, RNASE7, GCC1, VAT1, PACC1, SRPX, FAM110B, C2CD2L, SORBS1, ATF4, TCAF2, ASAH1, AVPI1, ATP6V0E2, EMC3, STON1, GPR37, ASS1, SYT12, RCN3, LAYN, INPP5F,
ADARB1, SLC35F1, SMOX, GSTM2, PAQR5, KCTD5, TMSB15B, DPYSL3, APMAP, ARHGEF26, AQP3, ENAH, MACO1

Down-regulated or lower (1509):
COG4, TXNDC5, JRK, HNRNPUL1, HNRNPL, SMNDC1, KLHL4, CENPF, CDK4, PIGO, CAV1, ECT2, NHLRC3, SNX17, INHBB, ERBB2, SNRPD2, TMEM44, RBBP4, ARID1A, TCEAL1, ANKRD44, AIFM2, BCL2L1, TRIM56,
TP53I3, FAM171A1, LZIC, DNAH5, OPA3, TMBIM1, ARID2, TARBP2, FAAP100, SSBP4, INTS14, F2R, VPS33A, SMARCB1, PAF1, SMIM3, CUL3, PPP2R1A, TTC31, MELK, GALNT15, KLHL14, SERPINB6, DCTD, HFE,
TOR4A, SMARCE1, TRIP12, BUB1, HNRNPC, METTL1, EXOSC8, NFIX, GNL3L, CTBP2, FZD2, UBE2E3, POLDIP3, CENPV, GEN1, FAM216A, NRP2, SLC9B2, CACNG6, HMGA2, DDX54, COPZ1, OSMR, SFMBT1, IFNGR2,
ADGRG6, GEMIN4, ARSD, BICRAL, FBXL19, KBTBD4, NSMCE4A, CCT6A, STK11, DKK1, TAX1BP3, SLC35A4, NR2F2, GEMIN6, KIF15, ZNF362, UCK2, PLK1, ERMAP, FANCC, TUBA1B, TDP1, KAT7, NFKB1, IKZF4,
SNUPN, NPAS2, TRNAU1AP, NR2F6, COLGALT1, ADNP, GRWD1, STOML2, CDK1, H2AZ2, B4GALT2, C1QBP, ALDH18A1, TOR1A, TOP2A, P3H4, AURKA, HOXC8, AGPAT3, NIP7, HOXC11, TM4SF1, DDX11, WDR18, DSN1,
CDCA4, F2RL1, SATB2, URGCP, CCNB1, GUCD1, MARS1, PSRC1, TAPBP, SRSF3, PHF10, E2F3, PHLDA1, RFX5, UBE2Z, CCT5, IGF2BP3, FMC1-LUC7L2, TMEM17, ANAPC16, TYW3, NUTF2, MBTPS1, SEMA4B, SETDB1,
GTF3C2, SLC25A21, CNOT9, NUCKS1, SLC5A6, MTA2, CNDP2, WDR62, SF3B2, CAVIN1, MRPL20, ANP32B, ZNF318, ZC3HC1, ALG8, KIFC1, TNS2, RAD21, RUMY2, CANT1, ADI1, DHX9, EOGT, DNA2, SUSD1,
RCN1, IMMT, UFC1, SPG7, OIP5, COG7, NFIB, TOR1AIP1, HMGN1, PSMD11, WDR77, PAAF1, ST20-MTHFS, EIF2S2, CBFB, VCP, MLH3, FMNL1, CSGALNACT1, PSMD7, MTCH2, LRP11, CKAP2, RBL2, SLC29A1,
DDX59, SNAPC5, NUP62, AOPEP, PAXIP1, MCM6, IGF2BP1, RCC2, NDST2, MAPKAPK5, BEGAIN, TASOR, RNASEH1, PDE3B, CXXC5, ASXL1, GLE1, BFAR, TARBP1, TRIM6-TRIM34, DTYMK, STMN1, ZMYND8, ZWINT, GSE1,
SRSF7, ARHGEF39, MMP2, PA2G4, XPOT, REEP3, POLR1A, MCRS1, ARPC1A, CENPO, HNRNPF, MORF4L1, VPS36, FAR2, CD9, TIA1, RAD54L, SEPTIN8, ATF5, ARSJ, TIMM21, KPNA2, ARHGAP31, IRAK1, KIF20A,
KAT5, SASS6, DNAJC5, DAZAP1, SLC61A1, ARHGAP11A, LOC102724560, IPO5, CUL4A, LPGAT1, PIGU, GPX8, NSUN2, POMGNT1, MYADM, GPBP1L1, LSM12, CHST14, ABHD15, PIGW, B3GALT4, TRIM7, CSNK1D, TOMM6, MGAT4B,
RANBP1, CKS1B, CARM1, ARHGEF2, TMEM254, ENOSF1, CBX3, ABCC1, TARS1, IL6R, DEPDC1B, COPS7A, DPY19L1, PNISR, POLA2, OTUB1, GTF2H5, USP4, TIMELESS, ABR, FAIM, ABCB10, NIPSNAP2, RAD51, SEMA3C,
GCNT2, RPL7L1, CAPN2, TRPV2, DNAJC7, FASTKD4, LARP1, DENND4B, MLPH, ZBTB2, GTSE1, SET, ZNF689, NELFCD, PRDM11, MAPK1IP1L, PYM1, PCDHGC3, PSMB8, LPIN3, SMARCD1, SUCLG2, ABCE1, XRCC6, NUDT2,
VARS1, YARS1, EEF1AKMT2, PARVA, SLC35D1, SRC, RNF26, TRIM13, COLGALT2, KNL1, PIGB, CREBZF, UBQLN4, WDR6, SCAF8, NDUFC1, CDC25B, DTX3L, ANAPC13, PATZ1, FZD6, MCM7, EIF3D, WNT5B, MYO5C,
HGSNAT, CD59, TSEN2, LZTS2, CHDH, WBP1L, HMGB1, IPO4, TAF6L, ARB2A, G6PC3, NRROS, GANAB, DLAT, CIAPIN1, YY1, ATXN10, BHLHE41, HNRNPH1, EARS2, MANEA, LTAP1, THNSL2, TLK2, HOXC9,
MTR, ATIC, DDX23, PLAC8, DCAF15, DPP3, LPCAT1, CUL7, TM9SF4, FJX1, CDC25C, NFYB, B3GLCT, STRN4, KCTD1, CPSF7, MAT2A, SLC71A1, CCT4, ZNF207, DLG5, NAGLU, USP13, PCBP1, PTGR3,
EI24, DOCK1, WDR82, LTV1, DDX5, HOXC4, EPC1, NUP37, DARS2, KMT5B, PGAM5, PHC2, ZFX, MSANTD3, ACOT2, XPO7, SMC1A, PHF19, PPP4R1, CCND1, ADD1, SPCS2, ZC3H7A, BAIAP2L1, TRIM21,
MALL, TXNDC15, TACC2, PSMD1, AKAP8, PRPF39, TMEM87A, PBDC1, NUDT19, NPEPPS, VGLL4, MAP3K6, ATG7, TMEM220, PAQR7, DAXX, DERA, ANXA2, SMAD6, MPDU1, MX2, P3H2, ZNF764, SNRPB, PUM2,
MAML1, CYP27C1, SPRY2, INCENP, TMEM267, FKBP9, FAM120A, PHF2, JADE2, TFPI, TMBIM4, IQGAP3, CD99L2, ING5, SIRT5, TXN2, C5orf15, HMGN4, DPYSL2, PPP1R8, TEX264, FEN1, HOXB9, TIAL1, MAGI1,
EXOSC10, ACO2, RBFOX2, PBX2, CLDN7, MRPL15, ZNF532, SCRN1, H6PD, PSMA1, CFAP97, EPHB4, PON2, EDARADD, HAPLN3, SRSF2, TMEM203, HYAL2, BAZ2B, TBL1XR1, HOXB3, CENPB, VEGFC, KHNYN, TSR1,
CHD3, GNA12, EID2B, SHC1, CDKN2C, NDC80, HOXA3, DGCR8, CYB5B, ZBTB8A, SRPRA, SHCBP1, SFXN1, GTF3C6, TSPAN15, FDXACB1, KIF22, MCM3, RBM24, SMC4, ALDH16A1, MLLT10, SUPT16H, WDR1, TMTC4,
BCL2L2, CTCF, PRMT6, SENP1, FRMD4A, SLC35B1, C5orf34, KHDRBS1, MRPL9, NR2F1, DUT, CCNB2, KDELR1, SLC16A5, ZFC3H1, HNRNPU, LRRK1, RPRD2, MOGAT1, DIS3L, NUSAP1, TNPO2, C1QTNF6, ACIN1, C1GALT1C1,
PHKA1, RUMY4, ZDHHC7, ECHDC1, BEND3, EIF4B, L3MBTL2, TRMT2B, PLPPR3, HOXC12, MRGBP, EIF4E, KLHL5, JPT2, RGS20, TACC3, SLC35F3, ANK1, GNB1, LEPROT, CCT3, TBX18, MCM5, PNMA2, NDUFS3,
TFDP1, CASD1, FOXL1, LRR1, KCNK6, LUC7L3, RNF217, CD2BP2, ITGA5, UACA, YWHAE, CKLF, PTGES3, TCF25, ITPKB, MBOAT1, C6orf132, CAV2, NFE2L2, PRR11, DKC1, HNRNPA2B1, MRPL34, RCBTB2, RFLNB,
DDX60, GOLPH3, ZNF546, CENPC, RBM15B, TMEM181, DEK, MRTO4, PTBP1, BUB1B, ATPSCKMT, HDGF, APIP, IAH1, KIF4A, APOBEC3C, PDGFB, GINS1, CHFR, MOV10, RBM7, TM4SF18, ERAP2, DNAJB12, LDLR,
PGAP4, TP53, SLC39A10, UBE4B, MXRA8, SLC12A7, AKT2, CAPZA1, IL1R1, MRPS16, VPS52, LSM14A, NINL, KIF2C, NRDE2, HSPE1, TPM4, NAT10, NTSR1, PMF1-BGLAP, CYB561A3, ZBTB1, CTDNEP1, WBP11, CAMK2D,
GLT8D1, SUGP2, TMEM185B, ADAR, DIMT1, NCAPH, FOXM1, KCTD15, TMEM9B, IGF2BP2, KEAP1, CDKN1B, XPO1, HNRNPD, CCAR2, SLC35G2, NCAPD2, SSPN, OSBPL1A, SYDE1, EHD2, DDB2, JKAMP, POGLUT3, ZNF236,
DCK, RBM8A, SVIL, SEH1L, PFAS, CALM3, CKAP2L, ENTPD6, ULK3, CD44, NEK6, BOK, CERS2, ANTXR2, HDDC2, DACT2, BORA, ANLN, PRDM8, MYO1E, FLOT2, ST3GAL2, RPRD1B, DNAJC11, SSR2,
RBM23, TRERF1, DYRK1A, FAM20B, IKBIP, ERH, VPS35L, DHDDS, TRIM44, RGL2, SMIM11, RHPN2, POC1A, HNRNPA3, CYFIP1, OGFOD3, CRYBG1, LANCL2, OAS3, MYBBP1A, CCL2, SERPINH1, CTPS1, HNRNPA0, MTHFD1,
PTTG1IP, EIF4ENIF1, SPAG7, STAT6, STIP1, CDV3, HOXB6, PRDM10, CMTM3, PPIL2, PANK4, NIPSNAP3A, PHLDB1, STT3A, COMMD10, TLNRD1, BID, LTBP3, TLCD3A, UBE2L3, ARID1B, CDC25A, PRR3, RFT1, ECPAS,
TRIM65, RBMS1, NUP107, NETO2, COIL, MYEF2, PNRC2, COL11A1, TPX2, SNX12, TMEM223, TMEM68, UQCC1, VSIG10, CACNA2D1, OVCA2, AJUBA, SMAD3, HMGN2, MXRA5, HOXB8, SLC9D1, CNBP, MEPCE, TMPRSS4,
CUL1, LIF, UNK, RARG, PRORP, MDFIC, FBXO27, LGR4, IL13RA1, AP5S1, DDX46, ANKLE2, PIAS3, HNRNPH3, MSL1, EMP1, TOPBP1, NTN4, ZBTB42, GATD3, S100A10, SLC35B2, FANCL, DLK2, ANAPC15,
RNPEPL1, MYOF, GPD2, UBE2R2, RAB8A, KIF18B, VMA21, RABL6, POLE2, AP4M1, PRC1, ZMYND11, MORN4, SDC1, NOD1, PSME3IP1, DDX39A, DBF4B, AMOTL2, RBM12, MTHFD1L, LARS1, FADS2, PNN, CENPN,
SRSF8, FOXL2, CLCF1, AKT1S1, SFXN4, GNG11, ARHGEF1, ABCC3, LARS2, DMAC1, HOXB5, CTDSP1, THSD4, COXFA4L3, SRSF1, PIP4K2B, CENPA, MAZ, TYMS, ZNF76, HDGFL3, B4GALT6, WDR46, SH3KBP1, AXL,
GALNT11, NRG1, RCC1, NUP35, PATL1, UHRF1, KCNN4, TMEM18, NAE1, PTPRJ, UBAP2L, MID1IP1, SLF2, ASPH, NLRP2B, ZBTB14, HJURP, SHISA5, VMA12, RACGAP1, AFAP1, TUBB, TMEM43, SAE1, COQ7,
ACTR3, TTC27, TAGLN2, TMED4, SH3BP4, GBE1, CHMP6, INTS3, FHIP2A, DNAJC14, MEIS2, PPIH, TMEM216, RNF145, SLC39A1, STAG2, NDC1, TARDBP, ADSL, UQCRFS1, SLTM, ITPRIPL2, WEE1, IMPACT, PES1,
GOSR1, SRRM2, PPP4C, ZBTB7A, MGME1, BCLAF1, DDX17, SOCS2, TAF9B, YARS2, LMNB2, YWHAZ, PRPS1L1, COQ9, CNTROB, S100PBP, ARLN, MYO19, CASC3, CEP41, ZMYM3, RHNO1, RPS10-NUDT3, ANXA4, DERL1,
HNRNPM, YTHDF2, FOSL1, SQOR, HNRNPR, PBK, CRYZ, MRPL49, IVD, RAB31, ZC3HAV1L, PRG2, DDX56, ADGRA3, NUP188, ARFGAP2, NSD2, POLDIP2, CLPP, BHLHE40, TUBA1C, LRIG3, PRSS23, CDC42, UNG,
NDST1, UBE2K, TMX2, NRP1, NSMAF, GABBR2, APOL6, ACTN1, RAN, TFAP2A, TXLNA, FIZ1, LRFN4, SIN3A, EIF5AL1, IARS2, KLHL27, SEPTIN7, MTA3, C4orf46, PSMC2, B4GALT5, CABLES1, PRAME, SMIM44,
BRIX1, TNRC18, USP5, GTF2IRD2B, GTPBP4, NNT, APH1A, MLH1, SEC24C, ADORA2B, VPS54, IRF2BPL, MARVELD1, ELP6, CUTC, PTPN9, PGAM4, PEF1, SMYD5, IARS1, KAT2A, CPNE2, INPPL1, MRPS18B, PLAU,
NUDT3, ZFP36L2, SLC35D2, SLC25A37, KIRREL1, MATR3, NUF2, MTMR1, SIX5, DNMT1, TMEM101, GRK2, AIMP2, FLII, B3GNT9, CDCA8, UNC50, RCC1L, HAS2, TCERG1, DRAM1, KPNB1, ERAP1, E2F4, NCKAP1,
STEAP3, SH2D4A, TESMIN, PPIL1, PBX3, CAPRIN1, CDK15, DARS1, STAT5A, RRS1, CDK2AP1, PARP9, RAPGEF1, PRNP, LRP10, ZCCHC3, ENO1, ATL3, ZBED1, SPAG5, UBL4A, SCO1, ITGA3, KLF6, RAB34,
RNASE3, ATXN7L3, QARS1, RIPOR3, CLIP1, PUF60, BRPF3, CASP2, WSB2, CGAS, CHTOP, TYSND1, TTF2, THRAP3, TMEM250, CHST3, KANK2, MSN, TIMCC, MYPN, PKN3, KRT80, HDAC7, MAPKAP1, AFAP1L1,
ZC3H7B, DLGAP5, EPB41L4B, PPP6R2, FUCA2, CYP1B1, CEP20, BRD9, AP2B1, HPS6, SAMD1, MYD88, SZRD1, SLC16A14, ASB1, SNRPE, MCCC2, NIF3L1, FANCG, SLC6A9, NGRN, RAD51AP1, CC2D1B, RANGAP1, RNASE12,
TRIM47, PAICS, UBE2C, HMGB3, PEX11B, MUSK, NFATC2, CPNE8, TGFB1I1, KIF23, RIN2, DHRS3, DHX35, TRIM8, NUP85, ALYREF, DDR1, NDUFS1, NCOA2, SART3, SPRY1, NIT2, ANPEP, ZNF302, VOPP1,
ZBTB38, XRCC5, SYNCRIP, ZFP91, QTGAL, CTNNB1, SEPHS1, USP22, GLOD4, STAT5B, ITGB5, BRD8, PARN, GPRIN2, TOR3A, DCPS, ATP2A2, DRC8, SRSF4, QRICH1, COPG1, ANP32A, OTUB2, BUB3, ANTXR1,
NEMP2, HOXB7, CDCA5, PIGV, ZNF217, AKAP12, ALDH1A3, SLC35F2, PHF13, PRP4K, IFT122, FBXW4, CAPN1, SRSF5, CSTF1, CLPTM1L, BIRC5, TNFRSF1A, TOMM22, SMARCAL1, PCNA, KIF11, BANF1, COA6, TRIOBP,
RBMX, CSF1, CTSC, CLIC1, LXN, PPCS, SLC25A13, PXDN, AP1S1, DEPDC1, NCSTN, TNFAIP2, PHF5A, B4GALNT1, CDC42SE1, SPARC, MRPS27, IRF2BP2, TUBGCP3, ELAVL1, SDHC, SACK1H, MIS18BP1, ACAD9, UBTF,
ATP5PB, LDHA, AEBP2, PRKAR1B, RIPK1, GID8, PLCH2, CTDSPL, DDX39B, SENP6, U2AF2, HRNR, UGDH, B3GALT6, CACNG4, DUS2, FBXO5, NACC2, EXOSC2, KLHL42, UBE2Q1, AURKB, OGT, SPPL2A, LAMTOR1,
ATN1, RBM39, ZIC2, DPH2, PPP5C, PPARG, FBXO4, AVEN, ACLY, SMYD2, RAD23A, RIN3, ADPRH, NMI, RNF135, CDCA7, HOXC6, NCOA5, HNRNPH2, NASP, MED24, LIX1L, SYPL1, ORAI2, SNRPA1,
PDCL3, BRD1, ITGBL1, PLK4, SERBP1, APOBEC3B, SIM2, TTK, TMEM248, HOXB2, PSMB5, H2AZ1, SSU72, LETM1, MZT1, LMNB1, PTMA, RAD51D, VDAC1, TMX4, HYLS1, ARPC4-TTLL3, NALCN, SF3B3, DDX47,
PARP2, PERP, SPDL1, PITPNC1, TRIB2, ARF1, ZNF367, ELF4, GJD3, SENP3, RAB33B, XXYLT1, CX3CL1, HSPA9, MRPS7, CNN2, MRPL41, B3GALNT1, KIFBP, SUMO2, REXO5, CTBP1, DHX15, TMUB2, TLCD1,
DELE1, MCM10, PRKAR1A, LIN9, PRDX3, TRAF3IP2, SOX21, CCDC9B, HMGB2, KCNMA1, TGFBRAP1, TPM1, EMB, C1orf216, TOE1, SETMAR, TGFB2, DDHD2, ARMC6, SMAD1, ARHGAP21, EPDR1, MAD2L1, NONO, ZCCHC8,
TK2, MLLT6, TCF7L2, PSMB2, ERLIN1, SUSD5, ARL4C, CDAN1, SLC38A1, MAPK11, DPEP3, REEP5, WWTR1, GSTO1, TGIF1, METTL3, MMP14, REV1, MAP3K20, RNF103-CHMP3, IL4R, APEX1, SUV39H1, SNX9, ANAPC7,
TRAPPC13, GNE, CFLAR, SP8, POLE3, SLC25A24, HTATIP2, CSE1L, ILF3, BCL9L, HNRNPK, HP1BP3, NMT1, NFYC, SNRNP40, FAM111A, MUC1, PAGR1, ENG, CDCA3, HPS4, ZNF33B, TRIP13, THOC7, YAP1,
EIF4A1, GART, FAABTP, ZBED5, SSRP1, PEX14, MYLK4, DCAF8, POGK, VTI1B, CCNA2, SOCS6, EIF2B5, EIF4E2, CHRAC1, NUDT15, PBLD, RCCD1, YWHAH, CTDSP2, RNF220, HCFC1, DNAJC9, WT1, SRSF6,
PPP1R14B, BUD13, SREK1, ASIC2, FUBP1, DNAAF5, FHL2, CCNT2, OCIAD1, RASL11A, DGLUCY, ZNF710, TMPO, GRIN2A, DAZAP2, SRRT, SPATS2L, TNS3, ETS2, ALG6, NHLRC1, AFAP1L2, LIN28B, KAT6B, DHX30,
ZNF514, IFRD2, PAFAH2, RRM1, BCAR3, EIF3B, ASAP2, RMI2, TUBB6, CENPE, ALDH3B1, FANCD2, PTPRA, LRP5, SACK1D, RIPK4, SLC20A1, QNG1, CBX6, TLK1, NT5E, ARPC5, MTCL2, CLIP4, SLC25A15,
TMSB4X, TMA16, ANO6, RAB1B, SLC35E2B, TXNRD2, YBX3, EDN1, KDM3B, HMMR, WDR12, B3GNT7, GULP1, MCM4, RNASE1, RBX1, EWSR1, FCHO2, FAAP24, NDUFS2, CKAP4, ARRB1, ELAC2, ARMC5, PHF23,
MAPRE1, SPRYD4, NUP50, C2CD5, CDC27, HMX3, DCAF1, RBM22, MAPK12, CAMKK2, ARL6IP5, UTP18, CZIB, INO80D, NLRP4, DAND5, THOC6, CDC20, LRRC41, CARD8, ACTR1A, PPRC1, PDE5A, RBM3, ESPL1,
GTF2I, TBC1D8, MEST, POFUT1, NADK, SEPTIN9, BMPR1A, GOLIM4, RMDN1

Gene set: GSE142210 4 V 0 PANOBINOSTAT HUMAN
Study: GSE142210
